# Secnidazole

Organism: Homo sapiens
Source: Enrichr library LINCS L1000 Chem Pert Consensus Sigs
Set type: genes differentially expressed after treatment with a drug or compound
Resource: https://maayanlab.cloud/sigcom-lincs/#/Download

Up-regulated or higher (248):
ABCC1, ABHD2, ABLIM1, ADAM12, ADAM22, ADD3, ADO, ADORA2B, AGL, ALAD, ALDH1A1, ALDH1A3, ALDH3A1, ALDH3A2, AMD1, ANXA6, APOC1, AQP3, AQP4, ARHGAP15, ARHGEF3, BMI1, CASP10, CAST, CAVIN2,
CCL20, CCNA1, CD2, CD302, CD48, CD7, CD99, CDC42, CDC42SE1, CDH2, CEACAM6, CES1, CFI, CHIT1, CHL1, CHPT1, CHST2, CIAO3, CKS2, CLCN3, CMPK1, CNN3, COCH, COMMD3, CPA3,
CPPED1, CRK, CSGALNACT1, CTNNB1, CTSB, CTSO, CTSZ, CYBA, CYCS, DHRS2, DIRAS3, DPEP1, DPYD, DRC9, DUOX2, EFEMP1, EFNB2, EIF5A, ELK3, ELOVL5, EMP1, EMP2, ENC1, ERAP2, ERGIC3,
F2R, FABP7, FGG, FHIT, FKBP10, FKBP14, FPR1, G3BP2, GALNT1, GALNT12, GAP43, GFAP, GGH, GIMAP6, GLUL, GMFG, GNAS, GNG11, GPC3, GPD1L, GPX2, GTF3A, GYPC, HACD1, HAS2,
HAT1, HBB, HBD, HDGFL3, HEY1, HLF, HOPX, HS3ST1, IGFBP5, IKBKE, IL27RA, IL6ST, IPCEF1, IQGAP2, ITK, KDELR3, KIF18B, KIF5C, KLF9, KRT13, LAMC1, LAPTM4B, LAPTM5, LDLRAD4, LEF1,
LGR5, LIPG, LMO4, LOX, LPAR6, LRRN3, LTF, LXN, MAD2L1, MAGEA3, MAGEA6, MAGEH1, MAL, MDK, MGP, MICAL2, MLF1, MMD, MMP12, MMP7, MRPL33, MSLN, MSMO1, NCAM1, NDNF,
NDRG3, NEDD9, NEK2, NMB, NME4, NMU, NQO1, NRN1, NUDT4, ODAM, OLFM4, OSMR, PALLD, PCYOX1, PCYOX1L, PEX11A, PF4, PGD, PGGHG, PI3, PKIA, PLAAT1, PLBD1, PMP2, PRDX2,
PRKCA, PRKCH, PRMT1, PTP4A2, PTPRG, RARRES1, RBM34, RNASET2, ROBO1, RSL1D1, S100A10, S100A7, S100A8, S100A9, SATB2, SCD5, SELENOF, SERINC5, SERPINA3, SFTPD, SLC16A4, SLC5A6, SLC6A4, SLCO2B1, SMYD2,
SNX11, SORBS2, SORD, SORL1, SPARC, SPATS2, SPCS1, SPOCK2, SPP1, SPRR3, SPTSSA, SRC, SSX1, STX8, TACSTD2, TAL1, TARBP1, TARP, TBL2, TENM4, TF, TGFBI, TGFBR2, TGM2, TM4SF1,
TMEM100, TMPRSS11E, TMPRSS2, TNFAIP3, TNFSF10, TNNC1, TOP2B, TPST1, TRIM16, TRIM24, TSPAN31, TSPAN7, UBE2E1, UBE2S, UCHL1, USP7, UXS1, VAMP8, VCAN, VSIG4, WTAP, YME1L1, ZBTB18

Down-regulated or lower (245):
ABCA2, ABCG1, ACTG2, ADAMTS5, ADGRG2, ADGRG6, ADIRF, AHNAK2, AKR7A2, AMIGO2, AMPD3, ANO1, AP3S1, APOD, AQP8, ARHGAP29, ARNT2, ASS1, BANK1, BEX1, BLNK, BTG1, CALCA, CALML5, CAMK2N1,
CAMSAP2, CARD10, CAV1, CCL19, CCN3, CD40, CD44, CD72, CDKN1B, CDSN, CGA, CHAC1, CHN2, CHST1, CILP, CITED2, COL15A1, COL16A1, COL6A2, CRABP1, CRABP2, CRP, CST6, CTBP2, CTSA,
CXCL10, CXCL11, CXCL14, CXCL9, CYB5R2, CYP26B1, CYP3A5, DAAM2, DCLK1, DDIT3, DDX60, DKK2, DMTF1, DSE, DSG1, DSP, EEF1A2, EFHD1, EGLN3, EMX2, ENPEP, ENPP2, EREG, ESR1, EVA1B,
EXT1, FASN, FBXO2, FGFR1, FGL1, FKBP4, FLG, FLNC, FMOD, FNBP1, FST, FTH1, G0S2, GAL, GAS1, GATA6, GOT1, GPNMB, GULP1, HABP2, HAL, HERC5, HIP1R, HLA-DQA1, HMGB3,
HNRNPA1, HOMER3, HOXB2, HOXB6, HSD17B2, HSPA2, IDO1, IFI27, IFIT1, IFIT2, IFIT3, IGF1, IMPA2, INA, IPO13, IRF8, ISG15, ISG20, ITGB4, JMJD6, KIAA0930, KLF11, KLF6, KLK5, KRT14,
KRT17, KRT2, KRT23, L1CAM, LAMA3, LAMP5, LAP3, LCE2B, LGALS3BP, LGALS4, LOXL2, LPCAT1, LSM5, LY6E, MAMLD1, MAP7, MCOLN1, MEIS1, MEIS2, METRN, MGLL, MLPH, MN1, MPDZ, MS4A1,
MSN, MT1E, MT1G, MT1H, MTUS1, MX1, MX2, NDN, NVL, OASL, OSR2, OXA1L, PAPSS2, PAX5, PBLD, PBX3, PCK1, PCOLCE2, PDE2A, PERP, PGAM1, PKP2, PLAAT3, PLAGL1, PLCG2,
PLCXD1, PLEKHA5, PLEKHM1, PLPP2, PODXL, PROM1, PRR13, PRUNE2, PSAT1, PTEN, PTGER3, PTGIS, PTPRC, PXDN, RAB11FIP2, RAB21, RAPGEF5, RCAN2, REV3L, RFTN1, RGL1, RGS13, RGS5, RND3, RPL10,
RRAGC, RSAD2, RTN2, SASH1, SCAF4, SCG5, SCGB1D2, SCGB2A1, SCGB2A2, SCUBE2, SDHA, SEL1L3, SERPINB2, SEZ6L2, SIRT1, SLC30A1, SLC38A1, SLC38A4, SLC39A6, SLC3A1, SLCO3A1, SPON2, SPRED2, SPRY4, SRD5A1,
SST, SUPV3L1, SWAP70, TENT4A, TFF3, TIMM22, TLE1, TMPRSS3, TOX, TPBG, TPM2, TRIB3, TTC39A, U2AF1, UGT2B4, UVRAG, VAMP1, VNN1, WSB1, ZNF395
